# PI4K2B

Organism: Homo sapiens
Source: Harmonizome dataset CM4AI KOLF21J CRISPRi Gene Perturbation Atlas
Set type: gene perturbation
Association: gene-gene perturbation associations by differential expression of gene A following perturbation of gene B
Measurement: gene expression by RNA-seq

phosphatidylinositol 4-kinase type 2 beta. Phosphatidylinositol 4-kinases (PI4Ks) phosphorylate phosphatidylinositol to generate phosphatidylinositol 4-phosphate (PIP), an immediate precursor of several important signaling and scaffolding molecules. PIP itself may also have direct functional and structural roles. PI4K2B is a primarily cytosolic PI4K that is recruited to membranes, where it stimulates phosphatidylinositol 4,5-bisphosphate synthesis (Wei et al., 2002 [PubMed 12324459]).[supplied by OMIM, Jun 2008] (NCBI Entrez Gene Database, 55300)

Increased expression (215):
SERPINA5 SLC22A7 SLC16A11 TTLL13 NOL3 SIAH3 ADRA1D TEX19 TBC1D3L ZNF703 COX6A2 GNRHR C1QL3 DDX4 PMP2 SLC25A34 C16orf86 SPHK1 FAM43B NCCRP1 KCNE1 ARL5C SH3TC2 TXLNB P2RY6
FPR1 GPR55 DPF2 FAM3D TBX22 PDE6C ENPP7 TMPRSS11F SIX1 SLC22A14 MYH13 PIGR BTK TNFSF13 F7 PTGER1 GNAT3 RPL3L MEIKIN NUDT18 WNT8B CCL3L3 RSPO1 DPEP2 MUC6
NDST4 PCDHB7 CLEC5A CASP5 PEAR1 CSTL1 PDIA4 LOC107986837 RNF227 RTL5 ANKRD40CL LOC112694756 MISP3 EIF2S3B HAO2 ROPN1L CFAP157 DNAAF6 SMIM31 CIMIP2A PNMA6F ADAMTSL4-AS2 REELD1 LOC122526780 MDFIC2
H4C11 H4C12 ACER1 TSPAN8 LTB IDO2 OLAH CD48 SERTM2 ZBTB16 OR5H2 LIPC OR2A7 LDHAL6B AMHR2 NR1I3 CFAP52 GDF6 FMR1NB SCIMP MYH15 TLR7 TACSTD2 NPIPB9 ISM2
LRRC61 MST1 CTF1 TMEM132E RAD21L1 SLC14A1 OR56A3 KLF1 F2RL3 C11orf16 NPPA TBPL2 PLGLB1 LIMS3 C9orf50 PRR15L TMIGD3 HSPB2 LY9 RORC CDH19 MCCD1 COX7B2 AKR7A3 RIBC1
OR13G1 LGALS14 DEFB135 ERVV-2 KCNA5 MEIS1 SLC38A3 SDS OR52K1 ZNF471 WNT4 LIME1 ZNF843 SPEF1 ANKRD55 XIRP1 ADCY4 EMCN TAS2R13 WNK4 DBH GPAT2 MRC1 GALR3 FAM110D
NRGN PSTPIP1 IL2RA HIGD1C PPEF2 NR4A3 SYTL4 SLC10A5 CCDC87 GABRG1 MUC22 B3GNT6 IL23R LGALS2 H2BC9 PTGIS RNF112 WSCD1 ZKSCAN5 SYT6 FAF2 TRNP1 PRKAR1A CYP3A7 S100A16
CAP2 CERS4 RNF11 TTC33 RPS11 BCL11B MCOLN3 TMIGD2 PPP1R36 SBF1 SEPTIN6 JMJD4 LSAMP TYW1 SHFL MICAL1 SUPT4H1 HMGXB4 CATSPER4 P4HTM ZNF681 DCTN3 RACGAP1 ATPAF2 TNIP1
RNF114 EBF4 C9orf78 TMEM91 ANKRD17 PPIP5K1 SLC24A4 CLPTM1 CCNB1 TMEM35A GART IFT22 C6orf120 GZF1 TASOR2

Decreased expression (115):
ITGB1BP2, HLA-DQB1, LRRC26, MAPK8IP2, ARHGAP40, CEL, SLC5A2, ASPG, CEACAM19, RPL27, COL4A1, ZNF76, PNRC2, TIPARP, MXD3, BCL6B, PIWIL1, RXFP1, CNTN5, PNLIPRP1, SLC22A9, ICAM5, STYXL2, ANXA1, LOC124902436,
CPNE5, DAPP1, MAGEA4, ANGPT4, SRL, C1orf87, FAM240C, CD274, MSX1, ADAMTS9, IGFL4, SPINK2, LIPT2-AS1, TSKS, CPZ, EPHA10, EFCAB9, CTAGE9, ADGRD1, SAMD5, CASQ1, POTEJ, ART4, KIAA1614, TRDN,
WDR20, GPHRB, SHISA4, PDZK1, DGKQ, VWC2, SLC49A4, SPAG1, ARL9, MFNG, FGD4, TMEM33, ZMAT1, IL18, LMOD1, ZNF585A, CRISPLD1, FNDC5, CDC42BPA, DEPTOR, CD101, PHETA2, JUN, ATP6V1A, QSER1,
CDHR3, DLL1, PPARG, FGF4, LIX1L, PLCE1, PCYT1A, SERP1, THAP4, CLN3, KAT6A, XRN2, SHROOM2, TXN2, CHKB, ENPP1, TLR2, CFAP410, FDXACB1, ADAM33, UBE2G1, LCA5, LAT, MAP3K4-AS1, BCL7C,
SPAG9, CYFIP1, BPNT1, N4BP1, RPS21, CADM4, MRM1, AP3M2, KARS1, GPATCH4, FBXW4, AK2, ATG3, ATP6V0D1, NDST1
